Set: Feedforward Myc Lineage-Specific Housekeeping GSE125493 3
Species: Mus musculus
Database: Enrichr library RNAseq Automatic GEO Signatures Mouse
Study: GSE125493
Set type: genes differentially expressed between conditions of a GEO RNA-seq study

Up-regulated or higher (249):
Mtap, Tmbim1, Spns3, Nfic, Ano10, Rita1, Agpat3, L3mbtl3, Fkbp1a, Lzic, Rgs7bp, C1ra, Egfl7, Fkbp4, Dpy19l3, Per2, Syngap1, Plxna3, Usp36, Aldh9a1, Pdp1, Ezh1, Anxa9, Idh2, Mars2,
Pklr, Dnd1, Hcn3, Atxn7l2, Ggct, Mettl13, Irf2bpl, Fzd7, Trit1, Pals2, Eid1, Dbp, Uri1, Zmynd19, Mvb12b, Eml4, Hhex, Slc5a3, Per1, Carm1, Tnip2, Hsph1, Thra, Ccdc116, Slc30a1,
Tiparp, Ptch1, Arv1, Hes1, Tef, Fam117b, Pcgf6, Ern1, Add3, Myl4, Cry2, Sec31a, Slc49a4, Niban2, Spag4, Pvr, Anxa7, Cercam, Tent4a, Ktn1, Glul, Setd7, Twnk, Ecd, Lrfn1,
Vat1, Ndrg1, Slc29a2, Stc2, 5031439G07Rik, Nuggc, Rab3a, Gpam, Dpf1, Orai2, Bcl2l15, St8sia4, Znrf3, Golim4, Trub1, Rsad1, Snapc4, Gtf2h5, Polr3h, Taf4b, Pnkd, Pus7, Fbxo31, Dnmt3b, Necap1,
Lancl1, Ikzf1, Zfyve21, Arhgef4, Klhl15, Mblac2, Ifrd2, Atad3a, Sys1, Trim3, Osbpl5, Tmem64, Amigo1, Zfp28, Hip1r, Ddx47, Rasgrf2, Sik1, Rxylt1, Rcsd1, Zdhhc9, Cers4, Clcn2, Pik3r6, Sos1,
Ifnk, Cluh, Clip1, Phlpp2, Trmu, Nt5c3, D630045J12Rik, Cep85l, Sinhcaf, Usp46, Icam5, L2hgdh, Wdr55, Trim32, Thop1, Srm, Slain1, Xkr8, Rae1, Adcy7, Ube2f, Pgm3, Fig4, Abca1, Selenoi,
St6galnac4, Fbxo10, Myo19, Tgif1, Gm12607, Iqce, Prkag2, Rpp40, Hipk3, D930048N14Rik, Arhgef18, Satb1, Angptl4, Ttn, Pdcd4, Nr1d2, Evi5, Fam185a, Uxs1, Slc25a33, MARC2, Peak1, Xpc, Usp28, Septin9,
4930523C07Rik, Gne, Nln, Slc25a22, Zc3h8, Clcf1, Ebna1bp2, Styx-ps, Fam220a, Pex11g, Gm18014, Vim, Polr1b, Myo5a, Ube2frt, Shfl, Sh3bp5, Znrd2, Wdr73, Clcn3, Mxi1, Per3, Rhot1, Ddn, Mideas,
Igsf9, Fat1, Rcor2, Rhebl1, Nr1d1, Kif21b, Tamalin, Tmem65, Tnfaip8, Abl2, Pfkp, Rrp9, Dctd, Nucb2, Jmy, Dnajc16, Sphk2, Tlcd1, Map4k1, Dyrk3, Heca, Nedd4, Srd5a1, Bzw2, Gsdme,
Slurp1, Phtf2, Atp8b4, Map3k14, Fndc10, Qdpr, Uba6, Sccpdh, P4ha1, Ca12, Smyd5, Pdk1, Acap3, Simc1, Eef2kmt, Gpr155, Sec61a2, Znhit6, Pomt1, Tada2a, Wdr36, Dcbld1, Slc19a1, A930004D18Rik

Down-regulated or lower (250):
1700048O20Rik, Acox1, Acss1, Adgrg3, AIM1, Als2, Amph, Apaf1, Apobec4, Arhgap19, Arhgap9, Arpc5, Atp6v1a, Aurka, Bcl2l1, Bub3, Cabp4, Card9, Casp7, Casp8, Ccnb1, Ccnb2, Ccnd3, Ccne1, Ccnf,
Ccng2, Ccnl2, Cdc25c, Cdc45, Cdc6, Cdca3, Cdca8, Cdh6, Cdk2, Cdkn2c, Cenpl, Cflar, Chaf1b, Clec2d, Cnn2, Cnot6, Coro1b, Cpeb4, Crkl, Crtam, Ctc1, Ctdsp2, Cux1, Cyb561a3, Dbt,
Dcaf12, Dck, Ddc, Ddit3, Depdc1b, Dlgap5, Dna2, Dnah8, Drc7, E2f7, E2f8, Elovl6, Enpep, Epb41l4b, Etv5, Exoc7, Fam133b, Fam43a, Fancb, Fancg, Fbxo28, Fhip2a, Fignl1, Flywch1, Fmo1,
Frmd4b, Frmd5, Frmd6, Gas2l3, Gas7, Gfi1b, Gfus, Gid8, Gins2, Gm10384, Gm12258, Gm7278, Gmfg, Gna15, Gnb4, Gpbp1l1, Grb10, Gtf3c5, H2-Q4, H2-Q7, H2az2, Hadha, Hdac7, Helq, Hexim2,
Hjurp, Hnrnpul1, Hp1bp3, Ifnlr1, Il7r, Inpp5d, Insm1, Ip6k2, Ipo9, Iqcg, Irf4, Irs1, Kdm5c, Kif11, Kif18b, Kif4, Kntc1, Lca5, Lef1, Lhx2, Mbd1, Mcm3, Mcm4, Mecp2, Med13l,
Megf10, Melk, Mier3, Mroh2a, Mtbp, Mtmr14, Mtmr4, Mxd3, Mybl2, Mycn, Myl10, Ncapd3, Ncf2, Ndc80, Nedd9, Neil3, Nfatc2ip, Nfya, Nlrc4, Nuf2, Nusap1, Oga, Ogfod1, Orc6, Oser1,
Osgep, Pask, Pax7, Pcdhb16, Pcdhb20, Pcyt1a, Pde8a, Pdpk1, Pias3, Pidd1, Pik3ap1, Pim1, Pip4p1, Plekho2, Plscr1, Pmm2, Pnp, Ppp1r10, Ppp1r21, Prc1, Prim1, Prkch, Prr11, Rab44, Rad21,
Rad51ap1, Rad51c, Rapgef3, Rbl1, Rbm5, Rfc3, Rgs3, Ric8b, Rlim, Rnasel, Rnf168, Rnf181, RP24-560O24.2, Rrm2, Runx1, Sbk1, Scly, Sdhaf2, Sec23b, Serhl, Sfmbt1, Sgip1, Sirt7, Ska2, Skp2,
Slbp, Slco4a1, Socs2, Spag5, Spc25, Spta1, Strip1, Sult6b1, Synj1, Tbrg1, Tcf19, Thbd, Thrb, Ticrr, Tifab, Tk1, Tkfc, Tmem138, Tmpo, Tnfaip3, Tnnt2, Tor3a, Trak2, Troap, Tsc1,
Tssc4, Ttc39b, Tubgcp2, Tubgcp3, Txnrd1, Tyms, Ubn1, Uckl1, Ulbp1, Vamp5, Vdac3, Vgll4, Wdr11, Wdr5b, Wdr7, Wdr76, Wsb1, Xiap, Xkr7, Rad51, Xrn1, Zfp367, Zfp41, Zfp410, Zw10
